Organism: Homo sapiens
Source: Harmonizome dataset Carcinogenome Chemical Perturbation Carcinogenicity Signatures
Set type: small molecule perturbation
Association: gene-small molecule perturbation associations by differential expression of gene following small molecule perturbation
Measurement: gene expression by L1000 assay

Increased expression (350):
TXNRD1, LCN2, ABHD4, KEAP1, BZW2, CIAO3, LRP10, EGR1, CLPX, CHMP6, UBQLN2, TLR4, E2F2, SQSTM1, HOXA10, INPP1, PLS1, UGDH, STIMATE, FOSL1, CNPY3, GPER1, RXYLT1, EPHB2, GNAI1,
TCFL5, STK10, SNAP25, GCLM, POLD4, TBPL1, PADI4, NEUROD2, WNT10B, SQOR, NFATC4, GSR, HOXA11, TRIB1, GLRX, RAB21, TET3, MYC, TBXA2R, PROP1, RBKS, SLC6A5, CLDN11, PSMD2, CBL,
VNN2, MRPS18C, IER3, DYNLT3, FOXD2, BIRC2, RUSC2, SLC35F2, TBP, TRIM25, SDF2, NAXE, SNAI1, NR0B1, TIMP2, ABCB6, SART1, UNC13D, PAMR1, GBE1, OR1D2, CRYGC, KCTD20, SLC9A3, CRYGA,
CEP170, FCAR, CCNF, NRL, SERPINB10, SIRPB1, BAD, ASH1L, DUSP2, GPR25, SCIN, STRA6, GNAT2, NINJ1, CD248, HOXD10, KCNA2, CCDC87, ANKRD1, RGSL1, HOXA3, GP1BA, POLDIP2, INKA2, STARD8,
RRP12, HTR3B, SLC14A2, ATG3, IL36R, OPN1SW, CTSL, CHRND, PAFAH1B2, MC3R, GRK1, ICAM1, CABP5, ITGB3, BCL10, TUBB6, SPATA6L, GJB4, GNPDA1, HTR1B, GLRA2, ARHGAP24, CSDC2, ST7L, ADCYAP1R1,
KCNK7, TBC1D19, TSKU, STXBP5L, DRD4, CBR1, LONP2, ADAM11, CACNG2, DNAH2, ARR3, GABRR1, ADGRE5, UTP11, GLI1, OR1A1, KISS1, MCOLN1, ATP6V1D, ALX4, IKBKE, SSBP3, NME8, PCBP3, RRH,
UFM1, NQO1, PEX5L, SLC6A7, GML, GNS, BMP10, PDE7B, TOM1, FNDC8, CST8, GRIA4, KRT33B, GRIK3, CRYBA4, NEUROG1, HEYL, CASR, SLC22A4, NUP133, OR1G1, KLF1, CDC42EP2, TIPARP, CCKAR,
CCDC70, PLIN3, NAPSA, SLC4A1, LIF, COL11A1, KRT32, ATG7, OPN1MW3, ADAM30, CASC3, GRIN2A, KCNC1, DLX6, RSPH14, PSTPIP1, HAND2, DLGAP3, MPPED1, PDE11A, TPSD1, EN2, TUB, ATP6V1F, IL1RAPL2,
BACE1, HOXD9, DAND5, CCDC30, AKAP3, AMPD2, MAPK14, PAF1, GJC2, H2BC12, DCHS2, GCFC2, CSF3R, IL1RAPL1, DNM3, ADGRE3, ST6GALNAC4, SLC13A4, GSTA3, COLQ, BAG2, OR52A1, CYP24A1, SH3TC2, SYNGR4,
MAGEA6, SMAD9, MAP2K3, OMP, ATF7, DPH2, GUCY1A2, IFNW1, MMP14, STX1A, MAP3K11, IFNA7, NPFFR1, CLCN5, SLC35F6, FSCN3, CYP4F2, MAP3K19, GJD2, CRYGB, PLPPR1, IER2, DYRK3, COL19A1, TCEANC2,
CDH22, TAAR5, SEMA6D, MAFG, FPGT-TNNI3K, RBPJL, TBR1, HRC, CACNA1E, VCY1B, LUZP4, WNT16, UBE2H, SLC6A6, SEZ6L, SRC, GYPB, TFAP4, PRDM8, CACNB4, LOC102725023, CDC45, BPI, SLC39A2, CLCN4,
PDLIM7, TRIM49B, SARM1, TSSK1B, TAS2R8, FGF16, ERN1, PSMC1, GPC1, ADAM20, TNIP1, INSL6, H3-4, TLR6, NHLH1, FPR1, ZNF507, LRIT1, OR3A3, MRPL37, VPREB3, BRMS1L, ABI2, MBOAT7, LIM2,
TRPC4AP, RPAIN, ATP6V0D1, DOCK5, AKR1C3, QPCTL, RPH3A, GTF2IRD2B, FOLR3, NTSR1, CD101, ZFR2, MROH7, TFDP3, RARB, HTR1A, RNASE12, NADK, H2BC17, CYP4F3, XPNPEP1, SLC5A7, METTL16, TXNL1, ZNF442,
OXCT2, CDON, HCRT, ALX1, DUSP13A, BTNL2, MRPL24, MIMS2, EPB42, SH2B3, MNDA, AGTR2, SMAD3, ADRA1D, DTNB, ZNF585B, ABL1, PHAF1, OPRM1, TGM2, LY6G5C, KCTD11, PRDM11, SEC22B, ASAP1

Decreased expression (100):
TCTN1 CASP7 TRIB3 CCNB2 CASP3 DSG2 VAT1 IARS2 AURKB FDFT1 HMGCS1 GTPBP8 PGM1 PSRC1 MAP7 NGRN MRPS2 RPS4Y1 KDM3A ERBB2 ADI1 CAB39 FHL2 DDIT4 GNAS
HMGCR DHRS7 AZGP1 SLC7A5 KLHDC2 GMNN UBE2L6 LSM5 PSME1 DCK ACAA1 PLEKHJ1 CPE ECH1 MSMO1 BUB1B PEBP1 ESRP1 STMN1 KIF2C HERPUD1 PCK2 PROS1 SELENOW CCNB1
NTAN1 SESN1 HADH PRKX AMDHD2 CBR4 SOAT2 VAV3 ACVR2B GGCT MTERF3 FXYD1 KBTBD2 IGFBP2 RABAC1 MAPK9 MAPK13 CDKN1B RASA2 YTHDF1 SCD GDF15 MYBL2 CHEK2 ITGB1BP1
PPP1R26 NUP85 RAD51C NELFB H1-10 PLK1 DDX3Y DPYSL2 CDC25B PSME2 RFC2 RFNG COX17 HMGN3 CAPRIN2 TCEA2 DHCR24 CAMK2N1 FN3KRP HOXA5 SYNGR2 CEBPA NSMCE4A PCBD1 TMSB10

Gene list: CRCGN011_HEPG2_24H:I20
sulforaphane 9.98 um perturbation at 24 h in HEPG2 (Carcinogenome)
